Gene list: Mebendazole_COLO 205
Species: Homo sapiens
Database: Harmonizome dataset Tahoe Therapeutics Tahoe 100M Perturbation Atlas
Description: Mebendazole perturbation in COLO 205 cell line (Tahoe Therapeutics)
Set type: drug perturbation
Association: gene-drug perturbation associations by differential expression of gene following drug perturbation
Measurement: gene expression by RNA-seq

Increased expression (100):
- FTH1 (ferritin heavy chain 1)
- MYH9 (myosin heavy chain 9)
- SMAD3 (SMAD family member 3)
- PARP4 (poly(ADP-ribose) polymerase family member 4)
- CALR (calreticulin)
- DST (dystonin)
- SDC4 (syndecan 4)
- SAMD4A (sterile alpha motif domain containing 4A)
- SPTBN1 (spectrin beta, non-erythrocytic 1)
- GFPT1 (glutamine--fructose-6-phosphate transaminase 1)
- PADI1 (peptidyl arginine deiminase 1)
- TNNC1 (troponin C1, slow skeletal and cardiac type)
- MACF1 (microtubule actin crosslinking factor 1)
- BTBD9 (BTB domain containing 9)
- SRRM2 (serine/arginine repetitive matrix 2)
- EEF2 (eukaryotic translation elongation factor 2)
- MLPH (melanophilin)
- TXNIP (thioredoxin interacting protein)
- DIAPH1 (diaphanous related formin 1)
- MYO5B (myosin VB)
- APP (amyloid beta precursor protein)
- ARHGAP26 (Rho GTPase activating protein 26)
- BHLHE40 (basic helix-loop-helix family member e40)
- TMSB4X (thymosin beta 4 X-linked)
- SFTPA2 (surfactant protein A2)
- TRIO (trio Rho guanine nucleotide exchange factor)
- ANXA2 (annexin A2)
- SLC2A1 (solute carrier family 2 member 1)
- ARGLU1 (arginine and glutamate rich 1)
- ATP2C2 (ATPase secretory pathway Ca2+ transporting 2)
- CTNND1 (catenin delta 1)
- NCKAP5 (NCK associated protein 5)
- ZC3H13 (zinc finger CCCH-type containing 13)
- EIF3A (eukaryotic translation initiation factor 3 subunit A)
- LPP (LIM domain containing preferred translocation partner in lipoma)
- DSCAM (DS cell adhesion molecule)
- ERRFI1 (ERBB receptor feedback inhibitor 1)
- MBNL2 (muscleblind like splicing regulator 2)
- PPP1R15A (protein phosphatase 1 regulatory subunit 15A)
- TMED2 (transmembrane p24 trafficking protein 2)
- P4HB (prolyl 4-hydroxylase subunit beta)
- CYTH1 (cytohesin 1)
- TBC1D22A (TBC1 domain family member 22A)
- DHRS3 (dehydrogenase/reductase 3)
- CDK5RAP3 (CDK5 regulatory subunit associated protein 3)
- SH3PXD2A (SH3 and PX domains 2A)
- BICRAL (BICRA like chromatin remodeling complex associated protein)
- AHNAK (AHNAK nucleoprotein)
- VEGFA (vascular endothelial growth factor A)
- AKAP13 (A-kinase anchoring protein 13)
- NCOR2 (nuclear receptor corepressor 2)
- DDIT4 (DNA damage inducible transcript 4)
- EIF4A2 (eukaryotic translation initiation factor 4A2)
- SHB (SH2 domain containing adaptor protein B)
- CEMIP2 (cell migration inducing hyaluronidase 2)
- ACTG1 (actin gamma 1)
- PACSIN2 (protein kinase C and casein kinase substrate in neurons 2)
- IGF1R (insulin like growth factor 1 receptor)
- QSOX1 (quiescin sulfhydryl oxidase 1)
- HNRNPA1 (heterogeneous nuclear ribonucleoprotein A1)
- TSPYL2 (TSPY like 2)
- ASPH (aspartate beta-hydroxylase)
- POLR2A (RNA polymerase II subunit A)
- MYL6 (myosin light chain 6)
- COPG1 (coat protein complex I subunit gamma 1)
- TSC22D2 (TSC22 domain family member 2)
- UBR2 (ubiquitin protein ligase E3 component n-recognin 2)
- PFKFB3 (6-phosphofructo-2-kinase/fructose-2,6-biphosphatase 3)
- DNAJC3 (DnaJ heat shock protein family (Hsp40) member C3)
- ANKRD10 (ankyrin repeat domain 10)
- MPRIP (myosin phosphatase Rho interacting protein)
- ADM (adrenomedullin)
- TMED9 (transmembrane p24 trafficking protein 9)
- PHF3 (PHD finger protein 3)
- CTSB (cathepsin B)
- OGT (O-linked N-acetylglucosamine (GlcNAc) transferase)
- DOCK5 (dedicator of cytokinesis 5)
- EXT1 (exostosin glycosyltransferase 1)
- RPN1 (ribophorin I)
- NDRG1 (N-myc downstream regulated 1)
- ATXN1 (ataxin 1)
- LMO7 (LIM domain 7)
- SPTAN1 (spectrin alpha, non-erythrocytic 1)
- HYOU1 (hypoxia up-regulated 1)
- HPCAL1 (hippocalcin like 1)
- LASP1 (LIM and SH3 protein 1)
- HLA-C (major histocompatibility complex, class I, C)
- ZNF841 (zinc finger protein 841)
- RPL7A (ribosomal protein L7a)
- RAPGEF1 (Rap guanine nucleotide exchange factor 1)
- EIF4H (eukaryotic translation initiation factor 4H)
- OARD1 (O-acyl-ADP-ribose deacylase 1)
- TNFRSF10D (TNF receptor superfamily member 10d)
- EIF4B (eukaryotic translation initiation factor 4B)
- DDX5 (DEAD-box helicase 5)
- GBE1 (1,4-alpha-glucan branching enzyme 1)
- DAB2 (DAB adaptor protein 2)
- ERP44 (endoplasmic reticulum protein 44)
- LRRFIP1 (LRR binding FLII interacting protein 1)
- NEK6 (NIMA related kinase 6)

Decreased expression (100):
EPSTI1, SYNE2, EGR1, GAPDH, MACC1, SCD, FOS, ATP1B1, TPT1, LYZ, LOC102724023, RHOBTB3, STAT1, SPATA13, SLC12A2, DNAJC15, GCLC, EZR, MAML2, RIGI, PTMA, VMP1, PLSCR1, ERBIN, SERINC5,
EPHB2, MX2, STS, ZMYND8, IFI6, GMDS, TRIM2, XAF1, SNTB1, NAMPT, NCOA7, ASH1L, ITGA6, NT5C3A, HSPA5, NFAT5, JUN, IFI27, SLC38A1, PARP14, ERN1, TM4SF1, ZKSCAN1, SEC31A, CHST11,
EPS8, ZFP36L1, MYO1E, B2M, MEIS2, GCC2, STAT3, CMPK1, H1-0, FTL, RAB11FIP1, MT2A, WDR45B, TMC5, ARIH1, FOXP1, PHLDA1, DSTN, TMEM62, DDIT3, AREG, HCN1, IFIT3, TNFRSF21, ZNF609,
GRK3, NPSR1, EML4, LOC112694756, VIM, KRT19, MUC13, RABGAP1L, PDIA3, ANKHD1, IFIH1, UFM1, EGLN3, ITPKC, RBPJ, HLA-E, PDE4D, RPS24, INTS6, RPL34, IFITM3, NFKBIZ, ETV6, SQSTM1, PER2
